# PLX4032 DB05238 human GSE24862 sample 2566

Organism: Homo sapiens
Source: Enrichr library Drug Perturbations from GEO
Set type: genes differentially expressed after treatment with a drug or compound
Resource: http://www.ncbi.nlm.nih.gov/geo/

Up-regulated or higher (317):
RPL34-DT, FERMT1, LRRC63, RNU5F-1, ASB4, SNORA2B, DBNDD2, AKAP5, MIR519B, WNK3, ATRNL1, FCGBP, NLRP11, LINC01551, PLOD2, RASA4, COX7B, SNORD24, RBMY2EP, SNORD116-20, SLC26A4, HOXA2, LOC441233, FSD2, LOC100129033,
C18orf54, RNF133, FAM131C, ST8SIA2, UBLCP1, S100A3, SNORD13P2, MIR143, TNFAIP6, GOT1L1, SNRPG, MIR99AHG, GP9, CDHR3, PGM5, OMG, KRT80, CA14, HPGD, LOC440173, SNORD116-15, THUMPD3-AS1, BASP1-AS1, DIAPH2-AS1, SUGT1P3,
S100A2, LOC100130269, SNORD116-9, GFOD3P, JPX, SNORD32B, RDM1, PTEN, MIR15B, HBZ, LOC100128175, SUMO1, HSD3B2, MIR15A, FLJ44896, NACA2, HNF4G, SNORD33, F2RL1, LRRTM1, PROM1, PRKCQ, PCDH9, GPR156, MPV17L,
MGC70870, PLCD4, USP32P1, CYP3A4, PDXDC2P, H2BC12, CEP170P1, NHLH1, CAPNS2, SNORD60, SLC9A9, ARMC3, MIR153-2, EDNRA, PGBD1, RIN2, PPIC, ANP32D, EBP, OR4C45, LINC00260, PCDHB14, KCNG3, ZNF492, ADAM18,
GBA1LP, CSAG1, GLI1, MGC24103, IHO1, MT4, SNORD45A, ZNF248, KLF15, SLC25A16, IGFL4, QPRT, ADCY10P1, TAS2R14, KRTAP11-1, CFAP144P1, SNORD116-11, LOC400590, RAB39A, SNORA31, TRIM61, OR2Z1, LINC00665, LOC100507388, NPY2R,
FLJ34521, ACBD7, SNORD116-14, UCHL1, PLCH1, OR51L1, CT55, ABRAXAS1, SNORD116-5, H2BC9, PIGF, SNORA22, LAIR2, TOB1, SILC1, RGS9, ATPSCKMT, TSPYL5, TAS2R20, LOC100287896, BRCA2, SLC25A52, ANAPC1P1, ANKEF1, THSD4,
OR6V1, ZNF510, SNORD116-23, LOC100130428, LOC100131581, TMSB15A, GK3, OR4N3P, C5orf15, CFAP97D1, LOC389834, SNORD116-12, HSP90B3P, UQCRBP1, SCARNA9, HACD1, FLJ45950, MIRLET7A2, CASQ1, ATAT1, CREG2, SLITRK1, OR2G3, SLC37A1, CDRT15P3,
ID2, CFHR2, ERVFC1-1, PLAC4, SNORA73A, FOSL1, SYT14P1, SSX7, NPPA, IFNK, KRT16, DPY19L2P1, NAPEPLD, HSPA1L, MC5R, PRUNE2, DCUN1D2, PDE4D, OR9G4, MIR520B, ROCK1P1, ZNF443, DNASE1L2, OR6B2, CCDC88C,
MIR107, SNORD116-29, XAGE-4, TPRKB, OR13G1, RARB, RNU1-28P, LGALS2, APBA1, SLC30A3, LOC646813, CHRNA7, PSMB11, ZNF675, LOC100034248, SLCO1B3, LOC731157, MIR375, OR13H1, SNORD116-19, RNU5D-1, MPZL3, CHRDL1, SNORD76, MAGEA12,
FKBP9P1, SNORD116-1, H2BC7, SNORD26, ECHDC3, DRC8, SNORD116-21, NAT2, C1orf54, PP13004, OR2T27, SNORD117, HSD3B1, LSM8, LOC100131860, FLJ44124, SUMO4, S100A14, OPN1MW, GPR63, FGF5, ASPA, FLJ16171, PIK3R3, SNORD116-6,
SPECC1L-ADORA2A, SPRR2G, ETNPPL, N4BP2, MIR186, PCDHA4, HSP90AB1, GMFB, ZNF91, LOC100132005, HSP90AA6P, IGSF11, NEU2, SEM1, ARHGAP20, SIAE, DCLK3, RFXAP, SNORD42B, FAM24A, FLRT3, SNORD28, EPCAM, PRIMPOL, INHBA,
IGBP1P1, ZNF93, GAGE8, DKFZP779L1853, FTH1P5, LOC100131496, COX11, GPR160, ELMO1, MT1L, CLMP, LPAR1, RPL23P8, KRTAP4-1, FLJ43315, LCN8, CMA1, COMP, EFL1P1, RASGRP3, OR7E37P, PRKD3, LINC00161, ZEB1, LRRIQ4,
OR13J1, POLD4, SNORD116-24, SNORD25, SNORD41, SNORD1C, IKBKE-AS1, LOC554206, ART1, CCNB3, SNORA19, SNORA2A, ATP5MK, LOC441601, H3C11, LOC100288814, OR5K4

Down-regulated or lower (283):
ACVR2B, ADAMTS19, ADGRE5, ADM, AK5, ANGPTL2, ANKRD20A5P, ANKRD30A, ANXA1, APOBEC3G, APOBEC3H, AQP4-AS1, ARHGAP6, ARHGEF2, ASB6, ATG101, ATP6V1G2, B3GALT2, BCL2A1, BCL2L10, BDNF, BNIP5, BSND, BTBD8, C1orf141,
C1QB, C2orf15, CALML4, CAPS, CARD16, CCND1, CCR10, CD19, CD1E, CDHR4, CEBPA-DT, CELP, CEMIP, CENPBD2P, CENPV, CES1, CETN1, CFAP141, CFAP157, CHRNA6, CIRBP-AS1, CITED2, CLEC4D, CLECL1, CNN2,
CNPY1, COL11A1, COL11A2, CPA4, CTSE, CUZD1, CYP1A1, DEFB134, DENND2A, DGCR11, DGKG, DLX1, DLX2, DNAAF11, DND1, DNM1, DPPA3P2, DUSP6, EEF1A2, EGR1, EGR2, EML1, EMP1, ENAM, FABP6,
FAM138D, FAM153CP, FAM99A, FBXL19-AS1, FEZ1, FLJ13744, FLJ36000, FLVCR1-DT, FOXP2, FREM3, FRZB, FSCN3, GCNT1, GEM, GFPT2, GLB1L3, GLIS1, GOLGA6B, GOLGA6C, GRIA2, GRM8, HECW2, HEPHL1, HK2, HOXD10,
HP, HSPA6, IER3, IFNW1, IGF1, IGIP, IGSF8, IGSF9B, IL12A, IL22RA1, IL9, INSIG1, IRX4, KCNJ3, KIF9, KLF7, KLF9, KLHL3, KLHL30-AS1, KLHL33, KRI1, KRTAP19-6, KRTAP5-3, KRTAP7-1, LDLR,
LGALS13, LGALS17A, LGALS9, LIF, LIFR, LIMK1, LINC00654, LINC00917, LINC01260, LINC02897, LINC02899, LINC02914, LIPN, LOC100129395, LOC100129831, LOC100506571, LOC284788, LOC284837, LOC286359, LOC654342, LOC729173, LPAR4, LRRC17, LRRD1, LTA,
LYSET, LYZL1, MAP2K3, MARVELD3, MDH1B, MIR134, MIR150, MIR197, MIR199A2, MIR202, MIR32, MIR331, MIR365A, MIR494, MIR504, MIR98, MIRLET7D, MORN5, MSLN, MT1E, MTCL1, MTCL3, MTSS1, MUC1, MUC15,
MYL9, MYO3B, MYOF, NAB2, NCR3, NDRG1, NFATC2, NFYC, NPCDR1, NR4A1, NTN4, NUP210P1, OAZ3, OR10A5, OR10G3, OR13C3, OR1D5, OR1S2, OR2B3, OR2J3, OR2T6, OR2T8, OR4D9, OR4F6, OR4K13,
OR52B4, OR52D1, OR52I1, OR5AP2, OR5M10, OR5M3, OR6A2, OR9K2, OSBPL5, OSCP1, PALM3, PARVA, PCDHB1, PCDHB17P, PDE2A, PDE4A, PLA2G10, PLEKHA4, PMP2, PNLIPRP3, PNPLA5, PPP1R15A, PRECSIT, PRR23A, PRR5-ARHGAP8,
PRSS40A, PSG4, RAB3B, RASSF10, RNASE10, RND3, SERPINB10, SERPINB8, SERTAD1, SH3TC1, SHISA2, SIGLEC14, SLC15A5, SNORD115-14, SNORD13P1, SP9, SPATA41, SPMAP2, SQOR, STYK1, SUPT20HL2, SYCE2, SYNJ2, SYTL5, TCEAL2,
TEKTIP1, TES, TEX26, TEX47, TGFBR2, THBS1, THBS3, TMC3, TMCO4, TMEM186, TNFRSF12A, TTC9, TTLL13, TUBB4A, TWF2, TWNK, UCN2, UCN3, UGT2B17, UIMC1, USP2, VEGFA, WIF1, XAGE5, XCL1,
ZBTB42, ZNF195, ZNF295-AS1, ZNF662, ZNF75D, ZNF845, ZSCAN22, ZSCAN5B

Study: GSE24862
